Organism: Homo sapiens
Source: Harmonizome dataset LINCS L1000 CMAP CRISPR Knockout Consensus Signatures
Set type: gene perturbation
Association: gene-gene associations by differential expression of gene A following perturbation of gene B
Measurement: gene expression by L1000 assay

Increased expression (250):
LTF, S100P, C1S, LSM5, TACSTD2, TGFBI, TCN1, PRDX2, SLC19A2, BIN1, ALOX5, CRYAB, CEACAM6, AQP3, CSTA, TATDN2, CXCL8, G0S2, ACTA1, TSPYL5, PDLIM5, IGFBP6, KLHL41, TNNC1, HSPB8,
GDF15, NNMT, CHRDL1, COX7A1, S100A12, C1R, DNMT3A, MYL2, CFD, SERPING1, EIF1AY, DCN, TNFAIP6, KDM5D, WFDC2, ALDH2, VCAN, IL32, DACH1, CKM, RPS4Y1, TNNC2, TTN, TCIM, S100A2,
CSRP3, PLA2G2A, SLN, CCL20, TPM3, AK1, CHPT1, CYP1B1, ASNS, SELENBP1, COL14A1, PCSK5, MYOT, IGF1, KRT18, PHLDA1, TAGLN, MYH2, OLFM4, FABP4, LTB, DES, ADIPOQ, LXN, AKR1C2,
CHEK2, PLN, SMPX, LYZ, TPPP3, MB, P2RY14, CXCL1, TNNI2, FHL1, MYL1, TNFRSF21, PHYH, EFEMP1, LUM, ACSL1, PYGM, FYB1, NFATC3, MKNK2, GPX2, COXFA4, SMAGP, SLC16A4, CXCL5,
NFE2L3, CASP2, SORBS1, CEMIP, ATP2A1, MS4A3, FBLN1, CEACAM1, PFDN4, C3, PLBD1, IKBKE, SPINK1, PTGES, TGM2, ZNF586, FOXO1, TBC1D4, SERPINF1, SRPX2, CKMT2, COQ8A, UGCG, NAMPT, CCN2,
CSGALNACT1, LGR5, SERPINB1, MYBPC1, FILIP1L, GLIPR1, LBH, RARRES1, MSRB2, FXYD1, CKAP4, CLEC4A, SLPI, CFB, SCNN1A, MFAP4, SLC25A46, S100A9, CEACAM5, MYL11, CKS2, LAMA2, MOCOS, ANK2, MALL,
CEBPB, SCAND1, FKBP14, CRISPLD2, ACTN2, COBL, ELF3, HOXC6, GPD1L, ARPC3, ISLR, S100A8, CD2, RAB11FIP1, NFIB, GPX3, SCD5, SORBS2, PPARG, FBLN5, MET, RARRES2, SLC4A1, IMPA2, AGR2,
ZBTB18, AKAP7, MYOZ1, LDB3, PAK1, CYP4B1, KLF2, TSPAN1, TM6SF1, ENO3, CSRP2, MYOZ2, GARS1, ALDH3A1, ALDH1A1, GOLM1, RBM3, MIR22HG, LGALS3BP, IFRD1, PERP, AZGP1, HEBP2, DIXDC1, SVIL,
MYH7, PLSCR3, ACTC1, R3HDM4, LRIF1, SP140L, PGD, SERPINB5, MSX1, ITGA6, IER3, COL4A3, LAMB1, CHD7, FABP5, LIF, PLAUR, MX1, OGFOD1, MYOM2, RYR1, SLC16A5, HSPB7, FKBP9, CEACAM8,
PPM1H, LCN2, RETREG1, MYBPC2, AKR1C1, BPI, ADH1B, H1-0, TSPAN8, LRRC2, CD55, HGF, RND3, NDN, MEOX2, SORD, CYP4F3, MGP, ALDH1A2, TFF1, GCA, BAG3, GCNT1, STK24, MPO

Decreased expression (250):
PEG10, SNX11, GAPDH, CTNND1, PEG3, POLG2, EFHD1, BEX1, TIMM22, PBX3, SST, A2M, WT1, SYT17, CXADR, MEN1, TM9SF3, TNFSF4, CHST1, CAMK2N1, CX3CR1, FCGBP, SPINK2, GGA1, AKR7A2,
NVL, XIC, RAB33A, PFKL, MRPS16, MEIS1, SWAP70, RUNX3, L1CAM, SERPINI1, IGLL1, CBS, COL4A5, PAPSS2, CPE, COLEC12, ITPKB, SERPINA5, LAMP5, IER5, STK10, PITPNC1, CCR7, RBM34, GJA1,
NXF3, SGCE, CADM1, EBI3, AKR7A3, TNFRSF17, QPRT, IFRD2, PFKP, BASP1, KCNN2, MAP7, CA2, FEZ1, HDAC9, DNAJA3, SCG5, LPCAT1, PPP2R2B, TTLL12, REEP1, TSPAN12, CBX1, ADAMDEC1, KIF5C,
GCG, UGT2B17, SHROOM2, NPTX2, LAT2, P4HA1, C21orf91, CYBRD1, TWIST1, PANK3, PIEZO2, TCEAL2, PGAM1, DSP, DNAJC12, MS4A12, PTN, TNS3, HAMP, SAMSN1, SCN3A, WDR91, RNASE1, CLIC4, IMPDH2,
ETHE1, NDP, VCAM1, NEAT1, AMDHD2, CD9, ENPP1, INA, MCTP2, NPEPL1, CD83, PLEKHO1, CDYL, PLXNB2, TFAP2A, SV2A, TENT4A, CD164, IGSF3, CLCA1, JAM2, CLEC2B, ISYNA1, TDO2, CREM,
SNAI2, ZG16, RGS5, HOXB6, TOX, IVNS1ABP, NDRG4, AMH, HEY1, BAALC, CD177, GLOD4, NCAM1, MAMLD1, PEX2, FDXR, C14orf132, KPNA2, MATN2, NECAP2, TFRC, CDK5RAP3, SCGB2A1, DLK1, PLEKHM1,
PRDX4, BCHE, SUSD4, MYBL1, WNT5B, FOXD1, CD22, FLOT1, APLP1, WFDC1, TGFBR3, SLC23A2, CALML5, SYNGR3, BTG3, ZNF395, SCRG1, SLC6A8, KCNMA1, SI, SLC27A6, DOCK1, ADAM28, SRSF1, DHRS2,
BTK, SH3BGRL, PSMD10, TMEM176B, RASGRP3, MAPK13, NPRL2, HUWE1, HTRA2, PRSS21, EAF2, FTH1, SLC25A1, DEGS1, DTX4, FJX1, S100A14, WDR26, TRPS1, KLK5, DCX, RETREG2, PEA15, C2, LSS,
KLRK1, MMP10, ADIRF, GPR88, PDCD4, MTG1, ADK, INHBB, FMR1, RNF19A, CCK, DNAJC6, DEPP1, MEIS2, UCHL1, IBSP, STMN2, SPARCL1, TMEM106C, TCEAL9, GUCY2C, ILF2, HIRIP3, PTGER4, ELL2,
STUB1, FAM30A, PCSK1N, RPL29, APOC2, ZMIZ1, MS4A1, FBXL7, TIPRL, NCAN, CHGA, JADE3, IL1RAP, MUC4, PDE8B, SELENOT, TANC2, MGLL, GNMT, FUT9, TUBB2B, RGS1, CDH11, MYOF, DDX3X

Set: VGLL3
vestigial-like family member 3.  (NCBI Entrez Gene Database, 389136)
Link: https://ncbi.nlm.nih.gov/gene/389136
